# CRCGN015_HEPG2_48H:J18

Organism: Homo sapiens
Source: Harmonizome dataset Carcinogenome Chemical Perturbation Carcinogenicity Signatures
Set type: small molecule perturbation
Association: gene-small molecule perturbation associations by differential expression of gene following small molecule perturbation
Measurement: gene expression by L1000 assay

n-(1-naphthyl)ethylenediamine.2hcl 11.22 um perturbation at 48 h in HEPG2 (Carcinogenome)

Increased expression (9):
SCRN1, KLHL21, PLEKHJ1, AKT1, METRN, COQ8A, EAPP, STAP2, SCAND1

Decreased expression (12):
MT1X, CXADR, DERA, MAFF, IGFBP7, PSMD10, TFRC, HEATR1, G3BP1, SRGN, CSRP2, CLDND1
